EIF4A1
Homo sapiens, CM4AI KOLF21J CRISPRi Gene Perturbation Atlas, Harmonizome

Up-regulated genes (267):
FXR2 APOBEC2 FAM117A TPSD1 RPL39L TPPP2 PATL1 RPA4 PRKN LTB4R2 PPBP REELD1 NR4A3 KCNE2 S100Z FBXL5 ETV3L SLC11A1 KNG1 CORT RPS3 HPRT1 C11orf91 ASIC4 CFD
SPINK14 ACER1 PTH1R SLC39A4 CCN3 HEATR1 GREM2 ADAM18 RPP40 OR9H1 PAG1 H4C4 SAMD11 ADAM21 ARMCX5-GPRASP2 H1-6 SHCBP1L TRAPPC9 TNFSF10 MPL CPLX4 SVOP CYP2E1 ROPN1L HTRA1
SP6 H2AC7 SPTB TNFSF15 LRRC63 CERS3 SACK1D NOTCH4 PCDHB9 KLLN RASL10A HBA1 BCO1 FGFBP1 EPO NDUFV2 GPR12 CEACAM16 POPDC2 TIPE2 CASP4 TMEM225B SIRPG DERL3 ACKR2
NLGN1 RPL7A GLA SP5 LDLRAD2 PRSS37 ITIH6 GLIPR1 OR2F1 SRP9 YBX1 H2BK1 GAPDH CFAP276 ROBO4 SPMIP11 PDE7B NYAP2 PNOC GSK3A RNASE1 GRAPL SDR9C7 LARP6 PDS5A
AKR7A3 IL1A CLDN18 TNFRSF8 SRSF4 SIGLEC15 MRPL50 PCDHA8 LAMB3 POTEI PBOV1 H3C3 FGF3 RPL13A DNAI1 SPMAP1 SLC46A1 HNRNPA1L3 NAV1 TMED1 PGAM2 UGT1A8 NOP2 MAMDC4 CELSR2
ATP6V1F SLC6A1 RPS9 LRTM3 SLC26A4 FOXG1 PP2D1 XKR3 CFI RSPH10B2 HTD2 ZNF467 OR1L8 VSTM2A TRAPPC5 TRAFD1 PADI1 TEX29 KCNF1 OTUD7A CLRN1 MCHR1 STMND1 C19orf67 MMP19
NRROS LOXL4 MEGF10-DT KCNIP3 ARSF PRR15L PHF24 ATP6V0E1 SPRR2A SMPDL3B PALMD BEAN1 GRIN3A WASHC2A PLD2 ESR1 VWA3A CFAP47 YY2 OVGP1 SRGN NACAD FOXC1 TMC8 IRAK1BP1
RNMT CLEC20A ARHGEF38 TRPV5 CYP2D6 LPA INSRR PPP1R14C OASL GMNC LMAN2 IBSP NRIP2 MRPS12 THSD1 ANGPT1 STARD6 MTHFR FBXL7 ARL1 TAS2R1 AQP7 ZNF726 BSX LOC124906010
IQGAP2 CLDN22 AMBRA1 GBA1 ABCA3 MUC20 SLC6A7 TRPM5 PTP4A1 RLBP1 KCNK3 NCAM1 LOC124900192 GCSAML GGA3 ZNF98 MST1 CATSPER3 NPSR1 AANAT DUSP10 ICAM4 HBZ BMX DLK1
TRPV6 TMEM233 SLC28A2 EPHB2 SOAT2 OR14A16 TACR2 CALR3 DUSP15 C17orf113 DLK2 RPS19BP1 ERVFRD-1 PFN1 MYEOV DMRTA1 SF3B4 NWD2 SLC38A8 LACTB TNC ASAH2 PSG4 RANBP3L ARMC6
JCHAIN SSMEM1 SLC39A5 TRPT1 AQP8 CSDC2 TIE1 PDIA2 SLC5A7 MDH2 LAMP5 AGR3 SOBP RNF182 ERFL TPT1 SMIM22
